Organism: Homo sapiens
Source: Enrichr library LINCS L1000 Chem Pert
Set type: genes differentially expressed after treatment with a drug or compound
Resource: https://clue.io/

Up-regulated or higher (80):
G0S2, SERPINF1, GSTP1, COL10A1, COL1A1, SH3BGRL, GPX3, APOE, NQO2, HBB, LYN, C5AR1, ALOX5, MMP9, AAMDC, SPRED2, GPM6A, SERPING1, SFN, APOBEC3G, AKR1C2, CES1, COL5A2, IFI30, FGFR3,
TYROBP, XIST, S100A2, HLA-DQA1, CAPG, CSTA, NR4A2, S100A10, KRT19, GPNMB, FBP1, IFITM1, CTSS, EPCAM, CCN2, MMP19, IDS, IFI27, TIMP3, LAMP3, THBS2, LGALS3, CD36, FOLR1, HCAR3,
AREG, COL6A3, NID1, AQP1, UCHL1, CADM1, MAN1A1, ANKRD36B, AKR1C1, GUSBP3, CPB1, FABP4, ENO2, FMO2, ALDH5A1, COL3A1, IGFBP7, DST, PLBD1, PLAT, PAPSS2, PHLDA1, SERPINA5, STC1, TGFB1,
FN1, TRIB2, WFDC2, SYNGR3, ANPEP

Down-regulated or lower (58):
ABCF3, ACTA1, ASS1, ATP1B1, C1orf116, CALM1, CANT1, CCNA2, CD24, CDC20, CDC25B, CTBP2, DDIT4, EPM2AIP1, FASTKD5, GATA2, GCH1, GPATCH8, H2AX, HOXC6, HSPA8, IDI1, IMP3, KIF20A, KRT7,
LIMCH1, LRIG1, MB, MED1, MTCL1, MYBPC1, MYC, NFIB, NFKBIA, NGDN, NKX3-1, NOP56, NRIP1, NUP62, PARP2, PCNA, PLK1, PNP, RNMT, RNPS1, SCAND1, SLC7A1, SMAD1, SPINK1, TMEM97,
TOB1, TXLNA, USP22, XBP1, YWHAE, ZDHHC6, ZFP36L2, ZHX2

Gene list: LJP006 LNCAP 24H-alvocidib-3.33
